# HMGCS1

Organism: Homo sapiens
Source: Harmonizome dataset LINCS L1000 CMAP CRISPR Knockout Consensus Signatures
Set type: gene perturbation
Association: gene-gene associations by differential expression of gene A following perturbation of gene B
Measurement: gene expression by L1000 assay

3-hydroxy-3-methylglutaryl-CoA synthase 1 (soluble).  (NCBI Entrez Gene Database, 3157)

Increased expression (249):
ACAT2, CD9, SCD, AOC1, HPGD, SPINK1, XIC, CHAC1, NSDHL, SLC37A4, CA12, HMGCR, SERPINA1, INSIG1, ESR1, CEACAM7, CEACAM1, PTPRO, MMP7, LCP1, CDH1, SLC3A1, TMPRSS2, FBP1, TTC39A,
SCNN1A, LAMB3, HSPA1A, RNF128, NFATC3, VAMP8, NDRG1, ECM1, MMP12, IGBP1, HOXC6, FABP1, SLC2A3, HSD11B2, QPCT, DNAJC12, LEFTY1, HOXC10, TSC22D1, RFTN1, PLIN2, VIL1, TGFA, MFGE8, NAT1,
LUM, CD200, FBLN1, DHCR24, EPCAM, TNIP1, CCL22, SOCS2, SHROOM2, OXA1L, NT5E, ACSM3, ADM, ADCY1, KDM6A, SPINT2, BTF3P11, PYCARD, GDF15, HMGB3, CAPG, SH3BGRL3, HGD, SCGB2A1, H2BC5,
ABCC3, TUFT1, TFF3, BIRC3, COG7, FTH1, SWAP70, CEACAM5, CCL20, TUBB6, MMP11, CTSZ, EMP1, MAOA, TSPO, PTPRE, MAF, TP53I3, CNN2, GPNMB, GLB1, LY75, IDH1, CORO1C, IGFBP2,
MUC13, FHOD3, VAV3, TM7SF2, HOXB6, STC2, IRAG2, L1CAM, CNIH4, CEMIP, JUP, CNIH3, NOX1, ATP6AP1, ELF3, CDKN1A, SYNE3, TMEM164, TMEM158, AREG, EPS8, EOLA1, IPO13, STS, BLNK,
ACSL5, SLC6A8, CALML4, KDM3A, ARG2, TUBB2B, MOSPD1, NPC1, SOCS1, CLCA4, PSMD10, SFRP4, SLC26A3, GABRP, SLC18A1, IRS1, CHGB, PGK1, CDH16, ACLY, IVNS1ABP, F2RL1, RAB9A, FDFT1, GNG4,
ADNP, FAR2, NNMT, SPINT1, FGA, SGK1, NEDD9, CXADR, GRINA, CDCP1, KRT20, PGGHG, HERPUD1, FAM13A, ARMCX1, ATP6V0E1, PLAT, PLEKHB2, CYP27B1, EPS8L2, DHRS9, PDCD4, ABCB1, PPARG, STX3,
YIPF5, DUOX2, WASF1, PUDP, SEMA3C, UGT8, RAP2C, KHDRBS3, CXCL14, CHKB, SLC2A6, GCNT3, DENND1B, TPST2, FDX1, EFNA1, ETHE1, RNF125, TRIM24, ADGRE5, PPID, TCL1A, EPB41L4B, MITF, PIGR,
CD58, FABP3, OSBPL9, DHRS11, ME3, IL1R2, ZNF395, SNAP25, NEDD4L, GPA33, TMEM176B, LEPROTL1, DENND4C, MID1IP1, TSC22D3, MSMO1, GDE1, BCL10, LETMD1, EOLA2, IL27RA, HNMT, PELI1, YWHAZ, ALPG,
SLC20A1, PLIN3, HEPH, RAMP1, CALB1, MAN1A1, ATP6V0D1, AKIRIN1, HOXB13, CFTR, AKR1B1, LCMT1, HTATIP2, P2RX5, ENO2, TBC1D4, CTSD, MAP1S, TMEM53, TOX3, EIF3F, FAXDC2, STAP2, SLC39A6

Decreased expression (250):
HMGCS1, RPS4Y1, S100P, LTF, PCDH9, SUB1, SPARCL1, FGFR3, EIF1AY, CLU, ID4, SCRG1, KRT7, CALML5, KDM5D, ALDH1A3, SLPI, RGS5, ALDH3A1, FKBP11, SKP2, CD163, CX3CR1, CD93, DMTF1,
AKR1B10, AQP1, SELL, ASPH, RNASE1, CENPU, PDZD2, TMEM267, S100A9, CXCR4, CPVL, SOBP, IFI27, SOX11, COL6A2, SERPINF1, SPARC, ANOS1, GATM, AQP3, GGH, BCHE, ANXA3, MCAM, PDLIM3,
CDC20, MCM5, NFIB, CNTN1, CDCA4, SERPINB2, NRN1, AKAP12, CD36, CFD, SERPINB5, DKK1, PLSCR4, PCNA, ANP32E, S100A12, LZTFL1, C7, PTPRZ1, DSG1, PON2, KLF2, ARID4A, CCP110, CP,
ZBTB20, SLC1A3, CD14, CSRP3, FRZB, TYROBP, DNAJA3, KLK8, FCGR2A, FCER1G, GZMB, PEG3, EIF5A, KLK5, KIF20A, FABP7, PCDH17, FXYD6, SYNM, TYRP1, PTGIS, DDX3Y, SLC4A4, PDLIM2, GUCY1A1,
BAG2, KLK6, GOLGA8H, SERPINB7, SPEN, RUFY3, ANXA6, CPS1, DRC9, WT1, GPRC5B, CENPE, TMEM100, CYP26B1, PTGDS, ETS1, C5AR1, SLC24A3, QKI, DSC2, TRIP13, WWTR1, TCEAL2, VWF, TMEM45A,
HMMR, TASOR2, S100A8, DHFR, PLAGL1, LY6D, ARHGAP29, KAZN, DAAM1, RHOB, CSTA, NIBAN1, ROBO1, RNASE2, SDF2L1, KANK2, GLIPR1, CADM1, SELENOP, TARBP1, C1R, ARG1, FERMT2, EGR1, SPTBN1,
CSGALNACT1, RAD23A, TRPC1, PDLIM5, FEZ1, MGP, HSPA2, FCGR3B, RNH1, CXCL10, PBK, SFRP1, PNISR, NEBL, HBB, FPR1, LMO3, HNRNPA3, CROCCP2, WDR70, DUT, ZFHX4, ADGRG2, SERPINB8, FUT8,
LAMA4, MBNL2, ELP5, CDH2, COL5A2, EPAS1, MSLN, HSPB8, DICER1, PRF1, ALOX5, C1S, EDNRA, ADH1B, MLF1, CDKN3, NUCKS1, NR2F2, PLK2, ASPM, U2AF1, CA3, STK10, SACS, CTSG,
ACOX2, CYP4F3, EIF4G1, SPON2, FGF13, MCM2, KCNJ8, PRKCA, ENPEP, ZSCAN18, LYST, PITX1, APOBEC3B, LYZ, SRSF5, AHI1, NINL, PEG10, RASGRP2, FNBP1, SPON1, AQP4, MPDZ, ELP1, FCN1,
PNOC, TPSAB1, KIF18B, TGFBI, CDC45, ENTPD1, COL4A1, GBP1, PCLAF, PNMA2, PRKDC, SERPINB4, DZIP1, SLC29A1, LIMCH1, KLRF1, ADCY2, MYL1, KRT2, GYG1, DTNA, HOPX, TSPAN13, RIOX2, TYMS

Link: https://ncbi.nlm.nih.gov/gene/3157
